Organism: Rattus norvegicus
Source: Enrichr library DrugMatrix
Set type: genes differentially expressed in rat or human cells and tissues after a compound
Resource: https://ntp.niehs.nih.gov/drugmatrix/

Up-regulated or higher (296):
A2m, Abcb11, Abcf1, Acd, Acox1, Acp2, Acsl4, Adh1c, Adm, Akr1a1, Alb, Alkbh3, Ap1ar, Ap2m1, Arih1, Arl2bp, Arl8b, Armc10, Armcx3, Asns, Atf3, Atp5mc1, Atp6ap2, Atp6v0b, Atp6v1a,
Atp6v1c1, Atp6v1f, Atp6v1h, B4galt1, Bax, Brd2, Bri3, Btg3, Bzw1, C10h17orf58, C17h6orf62-ps1, C9orf72, Cacybp, Canx, Casp4, Casp7, Ccdc47, Ccng1, Cd63, Cdipt, Cdkn1a, Cebpd, Chac1, Chkb, Chmp5,
Chordc1, Chtopl1, Ciao2b, Cisd1, Clp1, Clta, Cltc, Clu, Cnih4, Cnn3, Cnppd1, Commd6, Commd8, Copa, Cops4, Coq10a, Cox5a, Creld2, Cstb, Cth, Ctsl, Cycs, Dazap1, Degs1, Dennd5a,
Dgat2, Dnajb9, Dnajc3, Dnase2b, Dot1l, Dpm2, Dusp3, Eef1b2, Eif2s1, Eif2s2, Eif3g, Eif4a1, Eif4e2, Eif4ebp1, Emc10, Emc3, Erlin1, Etf1, Fam76a, Fbxo6, Fem1b, Fkbp11, Fkbp1a, G0s2, Gabarap,
Gadd45a, Gars1, Gdi2, Glmp, Glod5, Gnpnat1, Gpat4, Gpbp1, Gpnmb, Grk2, Grn, Gstp1, Gtpbp2, Hadhb, Hbs1l, Herpud1, Hexa, Hmga2, Hmgn1, Hmox1, Hspa5, Hspb8, Iars1, Ica1, Ifrd1,
Impact, Ints13, Ip6k1, Itgb1, Jkamp, Jtb, Kdelr2, Klc1, Krcc1, Lamp1, Lamp2, Lamtor1, Lamtor3, Lars1, Lcn2, Lsm14a, Ltap1, Magt1, Manf, Map2k1, Mat2b, Mbd3, Minpp1, Mogs, Mrps18b,
Msl3, Mthfd2, Mtmr2, Mtor, Ndel1, Nme6, Nomo1, Npc2, Nploc4, Npm1, Nqo1, Nupr1, Odc1, Orm1, Osbp, P4hb, Pacc1, Papola, Pdcd2, Pdia4, Pdk4, Pdrg1, Pelo, Phb2, Pias2,
Pip4p1, Pitpnb, Pitrm1, Plat, Plekhb2, Plk2, Plpp5, Pole4, Polr3d, Pon2, Ppm1a, Ppp1cb, Ppp1r15a, Prdx1, Prelid1, Psat1, Psph, Rab21, Rab5a, Rab6a, Rack1, Ran, Rbm39, Rbm8a, Rexo2,
Rheb, Rnasek, Rnf10, Rnf181, Rnh1, Rnps1, Rpl10, Rpl10a, Rpl12, Rpl23, Rpl29, Rpl39, Rpl6, Rps15, Rps19, Rps20, Rps6, Rps7-ps20, Rps8, Sars1, Scamp4, Sccpdh, Sdcbp, Sec22b, Sec23b,
Secisbp2l, Selenow, Serp1, Sert1, Sertad1, Slc16a1, Slc16a6, Slc25a30, Slc25a33, Slc38a2, Slc3a2, Slc7a1, Smad4, Smad5, Smim14, Smim7, Smpd1, Snw1, Snx5, Spcs3, Spns1, Srd5a3, Srm, Srsf11, Ssr1,
Ssr2, Ssr3, Stip1, Stk10, Tceal9, Tcp1, Tgoln2, Timm10, Tmed10, Tmed2, Tmed4, Tmed9, Tmem147, Tnfrsf12a, Tollip, Tor1aip1, Tpp1, Trappc2l, Uap1l1, Ube2b, Ube2g2, Ube2z, Ube3c, Ubqln1, Ufsp2,
Use1, Uso1, Vdac2, Vegfa, Vps11, Vps37a, Wars1, Washc2c, Washc5, Wbp2, Wdr12, Wdr13, Xpo1, Yae1, Yars1, Ybx1, Ybx3, Yipf5, Zc3h15-ps3, Zfp638, Zranb2

Down-regulated or lower (304):
Acaa2, Acadl, Acta1, Acta2, Adora3, Adss2, Adtrp, Afg3l2, Auh, Agrn, Agt, Akr7a3, Alcam, Aldh3a2, Ang, Anp32a, Apcs, Apoa1, Apoa2, Apoc1, Apoe, Arl6ip5, Asgr1, Atp5f1a, Atp5mc3,
Atp5mf, Azgp1, Bcap31, Bnip3l, Bola1, C13h1orf115, C1galt1c1, C1qbp, C1s, C4bpa, C4bpb, C9, Ca3, Calm2, Calm3, Carhsp1, Cav1, Cavin3, Cd276, Cd302, Cdh1, Cdh17, Ces1c, Cfi, Cfl1,
Cideb, Cldn3, Cnn2, Cnp, Col18a1, Comt, Cops9, Copz1, Cp, Cpb2, Cr1l, Creg1, Csrp1, Ctnnal1, Cxcl11, Cxcl9, Cxxc5, Cyb5a, Cyp1a2, Cyp26b1, Cyp2c11, Cyp2c22, Cyp2c6, Cyp2e1, Cyp3a18,
Cyp3a23-3a1, Cyp51, Ddx24, Depp1, Dhrs1, Dio3, Dnpep, Dpp4, Dsp, Dstn, Ebpl, Echs1, Ei24, Eif3h, Enpp3, Epcam, Ephx1, Esd, Ethe1, F10, F5, Fabp1, Fabp7, Flna, Fth1,
Furin, Gbe1, Gc, Gda, Gldc, Glul, Gnb1, Grpel1, Gsta2, Gstm1, Gsta3, Gstt3, Gtf2h5, Gypc, Hadh, Hcfc1r1, Higd2a, Hmg20b, Hmgn3, Hnrnpk, Hp, Hprt1, Hrg, HSD3B, Hspa8, Ilk,
Immt, Insig2, Irf7, Itih3, Itm2c, Kank1, Khk, Klf6, Pnp, Lcat, Ldhal1, Lgals3, Lhpp, LOC100125365, LOC100910973, Lsr, Lurap1l, Lypla2, Mal2, Manba, Map2k5, Mgat1, Mgmt, Mgst1, Micos10,
Mif, Mpc1, Mpp1, Mrpl16, Mrpl28, Mrpl32, Mrpl41, Mrpl43, Mrps12, Mrps30, Mrps33, Msmo1, Msrb1, Mtarc2, Myadm, Myh9, Ndufa3, Ndufb5, Ndufb7, Nedd8, Net1, Ninj1, Nipsnap1, Nipsnap3a, Nme2,
Nme3, Osgin1, Ostf1, Pacsin3, Pah, Palm2akap2, Park7, Pawr, Pbld1, Pck1, Pdlim1, Pdlim5, Pfdn5, Pgap6, Pgrmc1, Pigr, Pkdcc, Pkp2, Plbd2, Plpp2, Pmpca, Pmvk, Pold4, Pon1, Ppdpf,
Ppp3ca, Proc, Psma2, Psma4, Psma6, Psmb10, Psmb9, Psme1, Psme2, Ptgr1, Ptrh2, Pttg1ip, Rab11a, Rab17, Rarres2, Rbbp7, Rbis, Rbp1, RGD1561181, RGD1564906, Rhoc, Rhog, Rnase4, Rnf128, Rps11,
Rraga, Rras, Rrp7a, Rtl8a, S100a10, S100a16, Sc5d, Selenbp1, Selenof, Selenop, Serbp1, Serpina10, Serpina3c, Serpina3m, Serpina3n, Serpinb9, Sh3bgr, Slc22a1, Slc22a18, Slc40a1, Slc4a4, Snrpel1, Sod2, Sorbs2, Sox4,
Spp2, Sptbn1, Sqor, Srd5a1, St3gal6, Stap2, Stard10, Stmp1, Stradb, Sult1a1, Sult1e1, Swi5, Tagln, Tagln2, Tbca, Tes, Tgm2, Timcc, Timm8a1, Tm4sf4, Tmem176a, Tmem205, Tmem223, Tpd52l2, Tpm4,
Trap1, Tsc22d1, Tsen34, Tst, Tuba1b, Tubb4b, Tubb5, Txn1, Ube2r2, Ubl3, Ugdh, Ugp2, UGT1A6, Ugt2b15, Upb1, Uqcrh, Urah, Usp18, Usp5, Vmp1, Vps9d1, Vtn, Wbp1l, Wdr1, Wdr83os,
Wfdc2, Zfand6, Zfp36l1

Gene list: Amineptine-1667 uM in DMSO-Rat-Primary rat hepatocytes-0.67d
